BRD-A22380646_-666_MCF7_6.0_h_10.0_um
Homo sapiens, Harmonizome dataset LINCS L1000 CMAP Signatures of Differentially Expressed Genes for Small Molecules

Set type: small molecule perturbation
Association: gene-small molecule associations by differential expression of gene following small molecule perturbation
Measurement: gene expression by L1000 assay

Increased expression (8):
GPNMB 1060P11.3 SUV39H1 TPSAB1 SPON1 PPOX PEG10 CITED2

Decreased expression (8):
- AKAP12 (A-kinase anchoring protein 12)
- CXCL12 (C-X-C motif chemokine ligand 12)
- FAM30A (family with sequence similarity 30 member A)
- LEF1 (lymphoid enhancer binding factor 1)
- PDLIM5 (PDZ and LIM domain 5)
- SRPX (sushi repeat containing protein X-linked)
- TRBC1 (T cell receptor beta constant 1)
- TSPYL5 (TSPY like 5)
